Organism: Homo sapiens
Source: Harmonizome dataset CM4AI KOLF21J CRISPRi Gene Perturbation Atlas
Set type: gene perturbation
Association: gene-gene perturbation associations by differential expression of gene A following perturbation of gene B
Measurement: gene expression by RNA-seq

Increased expression (229):
TUBB1, ZNF436, RD3, FPR1, MS4A6E, KCNE2, ASIC1, RNF222, ADRB2, DCAF12L2, TRPV3, GABRD, PCDHB11, LEP, FXYD3, ADGRG1, GPR149, LKAAEAR1, IL31RA, SPATA46, PRH1-TAS2R14, OR2AJ1, CACNG1, HAS1, UBE2K,
BIRC7, SMTNL1, GYPB, ASPA, FABP2, SMCO3, SPAG6, PRDM12, NWD2, SLC10A5, SMPX, MYL4, CYP2C9, SRPK3, C1orf146, ZAP70, C19orf67, GC, SLC37A2, LRRC63, WNT8B, PCP4L1, C2orf80, ZNF705A, SIX2,
SLCO1B3, PLVAP, MEP1A, FMR1NB, OR2A1, IL1R2, TUBA3D, FAM43B, PGA5, MSX2, OR2A12, GJD2, GJD4, OVOL3, NPFF, COX8C, PDE6C, SIGLEC9, GJB3, ZNF560, PDZD9, OR10A4, UMOD, SIRPB1, MROH5,
PKP1, MILR1, FOXA2, TEX13B, GPR52, CHRNG, HTR6, TNFRSF13B, SLC9A3, SMPD1, ALOXE3, MUC16, CIMAP1D, C17orf113, ASB5, H3C14, S100Z, ARR3, H3C3, OR56A4, CLEC20A, DUSP29, CPLANE2, CT55, GAL3ST2,
NUTM2A, SERPINA6, KCNN4, TTC29, TTC22, PPP1R27, SERPINB7, LRTM3, ZNF835, CIMIP2B, SPMIP10, AMN, TF, CHRNA6, OR56B2, CPNE8-AS1, DHH, OCIAD2, IL1A, FAM237B, RASGRF1, CLCA1, RHAG, SNTN, CIB4,
FKBP6, DUSP9, ST18, SLCO1C1, GREM1, PADI1, ANGPTL6, ELOVL3, RP1, CEACAM21, PRCD, NLRP4, ICAM5, POTEF, STAB1, CD177, GMCL2, TMIGD2, LPO, KRT12, POU3F3, AMER2, ALOX5AP, OAF, IRF4,
SMG9, LDHB, TAC3, C7orf78, RNF175, MSH2, MEF2B, DPEP3, IGFBP3, IFIT2, TSPO, SUCLG1, GNG5, STK39, HSPB2, MROH6, PYROXD2, FAAP24, BTLA, ITGB1BP2, GLYCTK, TBC1D12, SNTG2, ZNF460, DIAPH2,
GPR160, EMC7, DIO1, CDK4, TMEM106B, MAN2A2, MAGIX, SHISA8, TPTE, ISY1, CDK2AP1, NBPF20, ZNF268, NOAZFP, TALDO1, UQCRB, ZAN, GIP, FBXO36, TRAPPC6A, SEMA3A, ZDHHC7, POLR2J2, KRT8, TTLL11,
AACS, POLR3D, CKMT2, SOCS1, PML, PLAT, NECAP1, SLC41A3, SPSB2, KCNK17, SSH2, TTLL10, GPATCH2L, SKA1, POLR1H, USP42, KDM8, PEMT, FAU, TP53TG5, MCMBP, DENND1A, ASB6, TMA16, ZNF317,
MYL12B, TNPO1, BRAF, RPL17

Decreased expression (124):
- TESK1 (testis associated actin remodelling kinase 1)
- ADAT3 (adenosine deaminase tRNA specific 3)
- ZBED6 (zinc finger BED-type containing 6)
- ALOX15 (arachidonate 15-lipoxygenase)
- SLC5A1 (solute carrier family 5 member 1)
- SLC5A9 (solute carrier family 5 member 9)
- EBF2 (EBF transcription factor 2)
- ABCC8 (ATP binding cassette subfamily C member 8)
- EDN1 (endothelin 1)
- KLHL35 (kelch like family member 35)
- IZUMO4 (IZUMO family member 4)
- FRMPD1 (FERM and PDZ domain containing 1)
- SEZ6 (seizure related 6 homolog)
- SPAM1 (sperm adhesion molecule 1)
- CCT6B (chaperonin containing TCP1 subunit 6B)
- LRRC61 (leucine rich repeat containing 61)
- OVCH2 (ovochymase 2)
- BAAT (bile acid-CoA:amino acid N-acyltransferase)
- KCNJ9 (potassium inwardly rectifying channel subfamily J member 9)
- NRSN1 (neurensin 1)
- DCST1 (DC-STAMP domain containing 1)
- CD226 (CD226 molecule)
- LRG1 (leucine rich alpha-2-glycoprotein 1)
- PGAM4 (phosphoglycerate mutase family member 4)
- TEX38 (testis expressed 38)
- PCDHB14 (protocadherin beta 14)
- PHOX2A (paired like homeobox 2A)
- IMPG1 (interphotoreceptor matrix proteoglycan 1)
- BHLHA9 (basic helix-loop-helix family member a9)
- MXRA5 (matrix remodeling associated 5)
- ZNF750 (zinc finger protein 750)
- S100G (S100 calcium binding protein G)
- OVOL1 (ovo like transcriptional repressor 1)
- ADAM12 (ADAM metallopeptidase domain 12)
- CCDC78 (coiled-coil domain containing 78)
- CFAP141 (cilia and flagella associated protein 141)
- ITGA10 (integrin subunit alpha 10)
- CHRNA4 (cholinergic receptor nicotinic alpha 4 subunit)
- SLC6A17 (solute carrier family 6 member 17)
- ZNF575 (zinc finger protein 575)
- CD248 (CD248 molecule)
- ANKRD63 (ankyrin repeat domain 63)
- MSX1 (msh homeobox 1)
- LIME1 (Lck interacting transmembrane adaptor 1)
- GGACT (gamma-glutamylamine cyclotransferase)
- ALPK1 (alpha kinase 1)
- COQ8A (coenzyme Q8A)
- DNTTIP2 (deoxynucleotidyltransferase terminal interacting protein 2)
- KLHDC8B (kelch domain containing 8B)
- KLHL5 (kelch like family member 5)
- SLC25A48 (solute carrier family 25 member 48)
- TRIB3 (tribbles pseudokinase 3)
- IKBKE (inhibitor of nuclear factor kappa B kinase subunit epsilon)
- RNF115 (ring finger protein 115)
- PCGF2 (polycomb group ring finger 2)
- ATXN2 (ataxin 2)
- TLE4 (TLE family member 4, transcriptional corepressor)
- USP53 (ubiquitin specific peptidase 53)
- TRPM1 (transient receptor potential cation channel subfamily M member 1)
- FCSK (fucose kinase)
- TPX2 (TPX2 microtubule nucleation factor)
- CEP44 (centrosomal protein 44)
- TOMM34 (translocase of outer mitochondrial membrane 34)
- PFKFB1 (6-phosphofructo-2-kinase/fructose-2,6-biphosphatase 1)
- ATF6 (activating transcription factor 6)
- TGFB1I1 (transforming growth factor beta 1 induced transcript 1)
- SHISAL1 (shisa like 1)
- CCNF (cyclin F)
- NRXN3 (neurexin 3)
- OPN1SW (opsin 1, short wave sensitive)
- GAMT (guanidinoacetate N-methyltransferase)
- OR52A1 (olfactory receptor family 52 subfamily A member 1)
- GARRE1 (granule associated Rac and RHOG effector 1)
- ASB13 (ankyrin repeat and SOCS box containing 13)
- IL15 (interleukin 15)
- NDRG3 (NDRG family member 3)
- EHD1 (EH domain containing 1)
- ABCB9 (ATP binding cassette subfamily B member 9)
- RELL2 (RELT like 2)
- SLC26A8 (solute carrier family 26 member 8)
- COA8 (cytochrome c oxidase assembly factor 8)
- SPATC1L (spermatogenesis and centriole associated 1 like)
- RNF130 (ring finger protein 130)
- MAMSTR (MEF2 activating motif and SAP domain containing transcriptional regulator)
- PPM1M (protein phosphatase, Mg2+/Mn2+ dependent 1M)
- OR2H2 (olfactory receptor family 2 subfamily H member 2)
- RAPGEF1 (Rap guanine nucleotide exchange factor 1)
- ZMYM4 (zinc finger MYM-type containing 4)
- MAN2C1 (mannosidase alpha class 2C member 1)
- KIF9 (kinesin family member 9)
- PTPN14 (protein tyrosine phosphatase non-receptor type 14)
- WDR76 (WD repeat domain 76)
- POLR1D (RNA polymerase I and III subunit D)
- BIK (BCL2 interacting killer)
- NONO (non-POU domain containing octamer binding)
- ACTR6 (actin related protein 6)
- KIAA1614 (KIAA1614)
- TMSB15B (thymosin beta 15B)
- CZIB (CXXC motif containing zinc binding protein)
- KIF18B (kinesin family member 18B)
- SLC33A2 (solute carrier family 33 member 2)
- NGLY1 (N-glycanase 1)
- SRRM4 (serine/arginine repetitive matrix 4)
- LPAR1 (lysophosphatidic acid receptor 1)
- SATL1 (spermidine/spermine N1-acetyl transferase like 1)
- TCEANC2 (transcription elongation factor A N-terminal and central domain containing 2)
- WASHC3 (WASH complex subunit 3)
- B3GAT1 (beta-1,3-glucuronyltransferase 1)
- KDR (kinase insert domain receptor)
- MTHFD2L (methylenetetrahydrofolate dehydrogenase (NADP+ dependent) 2 like)
- C1orf74 (chromosome 1 open reading frame 74)
- ACVR1C (activin A receptor type 1C)
- ZFP90 (ZFP90 zinc finger protein)
- FSTL4 (follistatin like 4)
- BRINP1 (BMP/retinoic acid inducible neural specific 1)
- SPEF2 (sperm flagellar and cilia associated 2)
- PLXNA2 (plexin A2)
- TRPA1 (transient receptor potential cation channel subfamily A member 1)
- WASF1 (WASP family member 1)
- DUS1L (dihydrouridine synthase 1 like)
- ZNRF3 (zinc and ring finger 3)
- ADRA2C (adrenoceptor alpha 2C)
- COL12A1 (collagen type XII alpha 1 chain)
- ZSCAN10 (zinc finger and SCAN domain containing 10)

Set: LPIN2
lipin 2. Mouse studies suggest that this gene functions during normal adipose tissue development and may play a role in human triglyceride metabolism. This gene represents a candidate gene for human lipodystrophy, characterized by loss of body fat, fatty liver, hypertriglyceridemia, and insulin resistance. [provided by RefSeq, Jul 2008] (NCBI Entrez Gene Database, 9663)
